Organism: Homo sapiens
Source: Harmonizome dataset LINCS L1000 CMAP Signatures of Differentially Expressed Genes for Small Molecules
Set type: small molecule perturbation
Association: gene-small molecule associations by differential expression of gene following small molecule perturbation
Measurement: gene expression by L1000 assay

Increased expression (60):
1060P11.3, CA2, CCND2, COL4A5, COLEC12, CPA3, CRELD2, DAPK1, DHRS2, DSG3, DSP, DSTN, ERAP2, FBN2, FBXO11, FEZ1, FGFR3, FHL1, FN1, FST, GKN1, GLDC, H2BC8, HSPA2, IGF2BP3,
IGHD, IGHM, IGKV3-20, IGKV4-1, IGL, IGLJ3, IGLV2-23, IGLV3-19, KCNJ16, KRT16, KRT6B, MEF2C, MICALL1, MMP9, MOXD1, MYRF, NRGN, NUDT11, PHGDH, PKP1, PLCB1, PXDN, RAB2A, RASGRP1, RCBTB2,
SDC4, SERPINA1, SERPINB2, TDO2, THBS2, TNNT1, TRO, VPS16, XIST, ZNF711

Decreased expression (145):
SLC39A6, RDH11, TFF1, ATP6V1D, EDNRB, TARS1, SMS, NUP62, CD24, CALCA, RCN1, CDKN1B, GGH, RBM3, DBI, RPL36AL, PLAGL1, TIMM9, TRIM2, GPRC5B, THEM6, BIRC5, TFF3, EIF5, CCND3,
EBP, EIF1AY, USP22, LTF, BST2, ATG3, HMGCS1, MRPL19, XBP1, PLCB4, FAM13A, EMC2, TGFBR2, TAC1, SYBU, PDZD8, ANXA3, SEH1L, FADS1, ADGRE5, NEFH, SLC25A4, MGLL, RNMT, MOAP1,
HECA, NTRK2, KRT17, PEG10, LY75, SLC27A2, CARMIL1, DARS1, IFITM1, MATN2, TBC1D9B, PELI1, PTP4A2, CYP51A1, TTC39A, MPZL1, BHLHE41, PPARG, CSK, BAZ1A, AQP3, MET, QDPR, CEACAM1, KPNB1,
ELOVL5, NFIB, OLFM1, PIP, TMEM126B, LHFPL6, TSPAN8, MARCKS, MSMO1, GCH1, LGALS3BP, SPAG1, EIF5B, CPS1, DNTTIP2, MAD2L1, C8orf33, FABP4, RPIA, PRPF4, TCERG1, EPB41L2, MRPS30, LGR5, EPB41L4B,
PUF60, DLD, PAICS, CYC1, CDK4, KIF2C, HBB, TUBB2B, TBC1D9, NOLC1, CCNB2, PLAC8, XPO1, MAB21L2, C5orf15, L1CAM, TGFBR3, TIMP4, CCN3, EGR3, GDF15, NAMPT, G3BP1, ERBB3, CASP3,
SORL1, SC5D, CRYAB, HSPH1, KRT15, UCP2, PRPS2, PSD3, RAB40B, DNAJB1, CEACAM5, IGF1, ACTN1, FOLR1, WDR43, PAPSS2, SLC25A32, ATP6V0B, SELENOP, MYCBP2

Gene list: BRD-K20755323_-666_NCIH508_6.0_h_40.0_um
